Organism: Homo sapiens
Source: Enrichr library LINCS L1000 Chem Pert
Set type: genes differentially expressed after treatment with a drug or compound
Resource: https://clue.io/

Up-regulated or higher (99):
- AASS (aminoadipate-semialdehyde synthase)
- ABCC5 (ATP binding cassette subfamily C member 5)
- ABI2 (abl interactor 2)
- ADH5 (alcohol dehydrogenase 5 (class III), chi polypeptide)
- AKAP13 (A-kinase anchoring protein 13)
- ARID4B (AT-rich interaction domain 4B)
- ASPN (asporin)
- ASRGL1 (asparaginase and isoaspartyl peptidase 1)
- ATG5 (autophagy related 5)
- ATP11B (ATPase phospholipid transporting 11B (putative))
- C11ORF48
- C1orf56 (chromosome 1 open reading frame 56)
- C2CD5 (C2 calcium dependent domain containing 5)
- C5 (complement C5)
- CACNA2D2 (calcium voltage-gated channel auxiliary subunit alpha2delta 2)
- CALU (calumenin)
- CAPN10 (calpain 10)
- CASP8 (caspase 8)
- CBLL1 (Cbl proto-oncogene like 1)
- CCL25 (C-C motif chemokine ligand 25)
- CDHR1 (cadherin related family member 1)
- CEP76 (centrosomal protein 76)
- COQ8A (coenzyme Q8A)
- CORIN (corin, serine peptidase)
- CPD (carboxypeptidase D)
- CRTAP (cartilage associated protein)
- CYP2W1 (cytochrome P450 family 2 subfamily W member 1)
- DCAF10 (DDB1 and CUL4 associated factor 10)
- DIO3 (iodothyronine deiodinase 3)
- DKFZP434A062 (uncharacterized LOC26102)
- DNMT3L (DNA methyltransferase 3 like)
- DRD2 (dopamine receptor D2)
- DYNC2LI1 (dynein cytoplasmic 2 light intermediate chain 1)
- ECPAS (Ecm29 proteasome adaptor and scaffold)
- EIF3M (eukaryotic translation initiation factor 3 subunit M)
- ENSA (endosulfine alpha)
- ENTREP3 (endosomal transmembrane epsin interactor 3)
- EPN2 (epsin 2)
- EPOR (erythropoietin receptor)
- ERLIN1 (ER lipid raft associated 1)
- EZH1 (enhancer of zeste 1 polycomb repressive complex 2 subunit)
- FAM131B (family with sequence similarity 131 member B)
- FBXO9 (F-box protein 9)
- FRS3 (fibroblast growth factor receptor substrate 3)
- FSCN1 (fascin actin-bundling protein 1)
- GCFC2 (GC-rich sequence DNA-binding factor 2)
- GDI2 (GDP dissociation inhibitor 2)
- GRID2 (glutamate ionotropic receptor delta type subunit 2)
- GRIK1 (glutamate ionotropic receptor kainate type subunit 1)
- GRM4 (glutamate metabotropic receptor 4)
- H1-10 (H1.10 linker histone)
- HSD17B11 (hydroxysteroid 17-beta dehydrogenase 11)
- IDE (insulin degrading enzyme)
- IGF1R (insulin like growth factor 1 receptor)
- IMPDH1 (inosine monophosphate dehydrogenase 1)
- ITGA5 (integrin subunit alpha 5)
- ITGA6 (integrin subunit alpha 6)
- KCNK5 (potassium two pore domain channel subfamily K member 5)
- KCNMA1 (potassium calcium-activated channel subfamily M alpha 1)
- KCNN4 (potassium calcium-activated channel subfamily N member 4)
- KIAA0319L (KIAA0319 like)
- KIF1C (kinesin family member 1C)
- KIF5C (kinesin family member 5C)
- L1CAM (L1 cell adhesion molecule)
- LGR5 (leucine rich repeat containing G protein-coupled receptor 5)
- LOX (lysyl oxidase)
- LPAL2 (lipoprotein(a) like 2 (pseudogene))
- LSM14A (LSM14A mRNA processing body assembly factor)
- MARS1 (methionyl-tRNA synthetase 1)
- MGRN1 (mahogunin ring finger 1)
- MPP3 (MAGUK p55 scaffold protein 3)
- NMT1 (N-myristoyltransferase 1)
- NPRL3 (NPR3 like, GATOR1 complex subunit)
- NRG1 (neuregulin 1)
- NRP2 (neuropilin 2)
- OXA1L (OXA1L mitochondrial inner membrane insertase)
- PLCE1 (phospholipase C epsilon 1)
- PNLIPRP2 (pancreatic lipase related protein 2 (gene/pseudogene))
- POLD4 (DNA polymerase delta 4, accessory subunit)
- POLE2 (DNA polymerase epsilon 2, accessory subunit)
- PPARG (peroxisome proliferator activated receptor gamma)
- PPP2R5D (protein phosphatase 2 regulatory subunit B'delta)
- PRKAG2 (protein kinase AMP-activated non-catalytic subunit gamma 2)
- PRPF18 (pre-mRNA processing factor 18)
- PTPRJ (protein tyrosine phosphatase receptor type J)
- RPA2 (replication protein A2)
- RRP8 (ribosomal RNA processing 8)
- SLC27A3 (solute carrier family 27 member 3)
- SYT11 (synaptotagmin 11)
- TAX1BP1 (Tax1 binding protein 1)
- TCP11L1 (t-complex 11 like 1)
- THAP11 (THAP domain containing 11)
- TRAPPC3 (trafficking protein particle complex subunit 3)
- TRPM3 (transient receptor potential cation channel subfamily M member 3)
- WASHC3 (WASH complex subunit 3)
- WIPI1 (WD repeat domain, phosphoinositide interacting 1)
- ZNF821 (zinc finger protein 821)
- ZNF83 (zinc finger protein 83)
- ZNF862 (zinc finger protein 862)

Down-regulated or lower (82):
HEMK1 CADM4 CLN3 CREB3L1 RMC1 AVEN CD44 STAMBP NALF2 LPGAT1 LIPA ICAM3 TIMCC PRKCQ GTF2E2 WIPF2 ABHD2 FN1 COPZ2 C6 RAE1 DNAJC1 SH3BP5 ADAM20 CALU
DNAJA2 DCAF6 GNA15 BABAM2 CCL5 AKR1C1 ADK COPB2 TNFRSF4 BLK CRYZ ESRRA NPRL2 COX5A GINS2 LINC01565 NTRK2 AGK EP300 EIF2D CUL3 UFM1 ANKRD12 AHNAK HLF
NOTCH1 HUS1 KRT10 ARHGAP15 EML3 ANXA7 POP4 ABCD1 EMC8 PTK2B ITGB3 ALOX5 APOOL BRCA1 GALR3 ASB8 HLTF PCM1 EHMT1 CENPC CCHCR1 INTS3 AICDA DNAL4 CD81
FAM135A ARID5B ICMT GNAI2 PLEKHH3 CACNA1I SPAG7

Gene list: CPC006 AGS 6H-BRD-A31107743-0.09
